BRD-K23327891
Homo sapiens, Harmonizome dataset LINCS L1000 CMAP Chemical Perturbation Consensus Signatures

Set type: small molecule perturbation
Association: gene-small molecule associations by differential expression of gene following small molecule perturbation
Measurement: gene expression by L1000 assay

Increased expression (290):
EYA3, FGF23, MAPK14, MAGEL2, SERPINB10, ERLIN1, RPL22, PIK3CG, DGCR11, KCNK5, ADCYAP1, MED20, TBC1D22B, SPAG7, RAD21L1, PGGT1B, PSRC1, PGD, RPL11, ELK1, APLP1, PEX19, GFI1, PCDHA2, BUB1B,
NFKBIL1, XIAP, ZNF556, NSD3, PRTN3, CNGB1, EIF3I, TBKBP1, DBT, ATP5F1A, COPS2, CSDE1, MMP8, GRWD1, MAML3, RIT1, ZKSCAN3, GPATCH3, SNRPD2, FBXL2, MS4A3, HOXB3, B9D2, BPI, OBI1,
CST7, CAPZB, NFYA, JUN, SYNGR3, TCL6, TPX2, THAP3, MAPRE1, GPN2, EXTL2, EDA, RNF121, RSL1D1, OR7A5, AGTR2, GRAP2, NDUFS4, CHERP, MYOD1, ZFAND3, KCNC2, ADARB2, NOL11, MYL6,
LINC00472, RETN, POU4F2, CALB2, OXSR1, ADAMTS7, KAT5, TBCC, APOBEC3B, CEACAM8, ZNF175, ELAVL1, H2BC11, AAMP, ALDH3B1, ALKBH4, PADI4, UCP1, FCAR, MNDA, MALT1, CASP9, MYL10, KRT24, PDE7B,
CD8A, AZU1, RPS20, GNRHR, BAG4, MAD2L1BP, DEPDC1, RPL23A, MTUS2, GART, GNAI3, MS4A2, NIN, ATP1B1, GTF3C4, TOR4A, PHTF1, GPR162, LMAN1, BCL11B, CITED2, KRT13, HADHB, ZNF155, BST1,
LSM7, PRPF38B, PLCD1, PEG3, RS1, C3AR1, TRIM48, FIRRM, PCID2, DUSP1, SLC8A2, CLCN1, SERPINI1, RPL24, RPS8, CAPN1, UPF1, PPP6R3, EHD1, MAP3K1, MAN1A2, CYSLTR2, CFAP70, MROH9, MPO,
CTSG, NTS, FADD, DPF2, PITX1, SF3B5, WDR33, SEM1, PTPN12, ADRB3, ALX1, ANXA6, HR, BCL2L11, LMBRD1, CDC5L, DLGAP1, SYT2, ARMCX4, NOX5, UBA52, CYP2A13, FKRP, MOCS3, MYOG,
SOCS5, PAX9, ABITRAM, UTP25, BYSL, MYF5, SRP14, DPH5, MLLT10, H1-6, TUT4, ASH2L, CLCA4, NMT1, PAQR5, ID4, ITFG1, WFDC8, IL12B, PGLYRP1, CAPN7, ASMT, FAM32A, SLC17A6, PTCRA,
RAB35, RDX, TDP1, NME8, ZNF460, TNFRSF10D, SART3, HBZ, TNNT2, RPL3, ANP32A, ETV7, MAL, TCF7L2, KIAA0586, SPHK2, TRPV5, E2F6, TGDS, GLMN, DHX29, PTTG3P, SLC18A2, HJURP, PPIA,
KIF20B, MRPL11, MIS18BP1, B4GALT1, SERPINB2, MPHOSPH10, DLK1, PFDN5, GPR37, MAG, NKX6-1, INA, RRH, ZFP36L2, HMGA2, KDM8, VAMP3, CDC42EP2, RRAGA, GYPB, LAMTOR5, BCKDHA, RPS6, AJAP1, LILRA3,
ACTR5, SCN5A, ENTPD7, CFL1, GPR45, RNF8, HTR6, WDR3, POLD3, CHEK1, S100A12, ADCY8, MEFV, PSMD3, MTPAP, B3GNT2, SLC2A3, ATP2B4, POT1, C2orf68, RCC1L, RANBP3, EAF2, NT5C2, NAB2,
NDN, RHD, MAP1LC3C, CFAP20, DIRAS3, HROB, YIF1B, DYNC1I2, MAGEB3, MTCH1, RIC8A, KIDINS220, DARS2, TMEM156, HLA-DRB1

Decreased expression (238):
EBNA1BP2, NUP210, TMEM74B, MID2, SULT1C2, MBD1, BTBD18, BGN, ZNF160, LACTB2, NUAK1, ZNF721, DCAF4, WWP1, FHIP2B, SEPHS2, HNRNPA2B1, POPDC2, FBXW12, HAUS2, SLC46A3, PPARD, GDF15, PAQR3, ABHD2,
POLR1B, HYAL4, SNX19, TSN, SLC30A1, ZNF611, SSPN, EXPH5, TAOK1, CEP112, AREL1, SYBU, MTIF2, HAPLN1, GGCT, APOD, ATP8B1, PLCB1, CDK5RAP3, GSTT1, IL20RA, DENR, IFI27, GALNT6, TNFRSF10B,
TWIST1, KLHL28, XPOT, NDUFS6, MICAL2, SGPL1, THBS2, MAP3K9, CLOCK, IQSEC1, PARP12, PNPO, DNAJC2, FEZ1, NOTCH2NLA, DSC1, SPOCK1, PXMP4, HSD3B1, RNF216, HK1, NCKAP1, FAT1, OAS2, GTF2H2B,
RBM41, LGALS3, MCUR1, PTPRE, IARS1, DIP2A, FBXW2, RGS17, GRAMD4, TPD52, SLC38A1, ATXN1, TCF7, CC2D2B, COL8A2, CYP2U1, CEMIP, IFI44, PELI1, SLC6A1, GNMT, PTGER1, SH2B2, CAMSAP2, CLUHP3,
IER5, SMARCA4, SYNJ2BP, GRK4, ZNF562, TMEM109, PRR11, TYRP1, MN1, RHOBTB3, HNRNPH1, CSK, IL13RA2, FDFT1, MICALL2, LIMS1, CCZ1B, GPRC5B, SMIM14, SLC26A6, HMBOX1, PRPS2, MFSD11, UPP1, TRIM2,
LPIN1, ADAP2, ACVRL1, GJA5, KRT2, RGS12, SMS, RDH14, MOB3B, ZNF706, CASP6, EIF5B, ANK3, MTUS1, MBNL2, LINC00667, PODNL1, TMCC1, HMGCS2, NOC4L, FICD, CHRNA9, TRIM68, IFI6, CTSZ,
PLEKHB2, AEBP1, EPB41L2, JTB, ABHD3, EOGT, MAP4K1, QKI, LZTS1, DPP4, RIMS2, DNMT3L, OAS3, SP2, MORC4, LOC283683, DPYSL2, PAIP1, CRYBG1, ABCA5, ZFAND6, GBA1LP, ECM1, EVI5, CTNNAL1,
NEDD9, TANC2, POU3F1, SEMA3F, SEL1L, PCMT1, CAPRIN2, P3H4, ADAMTS3, AVIL, CABIN1, NF2, CRYBB3, TIGAR, EFR3A, KCNIP1, LCE2B, COASY, IRF7, CTNND2, GSTT2, OSBPL10, REX1BD, ZNF440, TNFRSF25,
KLHDC2, MPZL1, IFI44L, NFIB, RAB11A, PLSCR2, PGK1, SLC4A8, TSNAX, NAA10, SNRPD3, NOAZFP, APEH, DNAJC10, COBLL1, NHS, ANOS1, GRIK4, ARHGAP4, FYCO1, CHST5, FBP1, ABCA12, CILK1, PIK3C2A,
RAMP2, SLC16A10, BTN1A1, FZD3, DSE, APOLD1, RPS6KA2, GNPTAB, PCSK5, OXCT1, PKD1P1, ENTPD5, SNRPA1
